CPC014 A375 6H-mls-0435541.0001-10.0
Homo sapiens, Enrichr library LINCS L1000 Chem Pert

Set type: genes differentially expressed after treatment with a drug or compound
Resource: https://clue.io/

Up-regulated or higher (27):
ABHD2, ATF7IP, ATP6V0C, BRD3OS, C5, CCDC144A, CFAP298, CTBP2, DOCK6, DR1, EPN2, ETF1, FAH, FBXW10B, GTF3A, GYG2, IFNA2, INVS, ITGA2B, MNAT1, PLS1, POLD4, PTMA, RNF34, RPA2,
TMEM109, TPM1

Down-regulated or lower (27):
- COL6A1 (collagen type VI alpha 1 chain)
- GJB3 (gap junction protein beta 3)
- COPZ1 (coat protein complex I subunit zeta 1)
- KCNJ12 (potassium inwardly rectifying channel subfamily J member 12)
- GNB1L (G protein subunit beta 1 like)
- HTATSF1 (HIV-1 Tat specific factor 1)
- DDR1 (discoidin domain receptor tyrosine kinase 1)
- CCL5 (C-C motif chemokine ligand 5)
- ALOX5AP (arachidonate 5-lipoxygenase activating protein)
- PIGF (phosphatidylinositol glycan anchor biosynthesis class F)
- PMAIP1 (phorbol-12-myristate-13-acetate-induced protein 1)
- ZYX (zyxin)
- ZNF862 (zinc finger protein 862)
- DDR2 (discoidin domain receptor tyrosine kinase 2)
- EHMT1 (euchromatic histone lysine methyltransferase 1)
- DRAP1 (DR1 associated protein 1)
- AOX1 (aldehyde oxidase 1)
- NCAPD2 (non-SMC condensin I complex subunit D2)
- ZZEF1 (zinc finger ZZ-type and EF-hand domain containing 1)
- DHDDS (dehydrodolichyl diphosphate synthase subunit)
- ZSCAN12 (zinc finger and SCAN domain containing 12)
- AP3S2 (adaptor related protein complex 3 subunit sigma 2)
- ADAM17 (ADAM metallopeptidase domain 17)
- ZSCAN16 (zinc finger and SCAN domain containing 16)
- PTPRK (protein tyrosine phosphatase receptor type K)
- ASS1 (argininosuccinate synthase 1)
- CHIC2 (cysteine rich hydrophobic domain 2)
